# SCN9A

Organism: Homo sapiens
Source: Harmonizome dataset LINCS L1000 CMAP CRISPR Knockout Consensus Signatures
Set type: gene perturbation
Association: gene-gene associations by differential expression of gene A following perturbation of gene B
Measurement: gene expression by L1000 assay

sodium channel, voltage gated, type IX alpha subunit. This gene encodes a voltage-gated sodium channel which plays a significant role in nociception signaling. Mutations in this gene have been associated with primary erythermalgia, channelopathy-associated insensitivity to pain, and paroxysmal extreme pain disorder. [provided by RefSeq, Aug 2009] (NCBI Entrez Gene Database, 6335)

Increased expression (250):
RGCC S100A8 SLPI LCP1 PITX3 SCGB2A1 DOK5 IGFBP2 CA2 HAL THBS2 RFTN1 CYP4B1 BCAT1 NRN1 EIF5 RGS4 MYH10 SCG5 BPIFA1 DHFR BPHL ARID4A BAX HOXB2
NVL CD200 PLPBP DPYD CLNS1A TREM1 ALCAM EIF2S3 NREP ALOX5AP DDX11 LAPTM5 STAT3 RAPGEF5 ASH2L SPARC MUC4 SPRED2 DEFB1 WDR7 CORO1A ELAVL1 KLF6 CHI3L1 GAP43
SORL1 NPIPB3 LAMP3 BCHE TWIST1 SLC39A8 CYP2B6 CFI TRAM1 SSR3 ESR1 FAR2 ZNF395 ARG1 SCNN1A UCHL1 PNMA2 FCGBP AUTS2 ASCL1 SDC2 DIRAS3 NPM1 EXOC5 EMP2
FKBP5 ARMCX2 S100A9 AQP9 OXA1L SSBP2 TAGLN2 EMX2 CSTA CXADR AK5 MEN1 MOXD1 TUBB2B NUDT21 HBB GMFG GNA13 CD53 SGCE CFAP20 CXCL14 KLK7 GUSBP3 KLK10
GPM6B CASP2 HOPX MUC16 FOXD1 GBE1 KCTD12 PTHLH LSM5 MRPL19 ITGA4 TMT1A IER3IP1 AK4 RCBTB2 CRK PNMA8A GRB7 ANXA6 RPRD1A MSLN TAF9B HIP1 MTHFD1 TYRP1
LMO2 PRKCQ POPDC3 CLIC5 MYO1B MAL XPO7 HEY1 C1orf54 RBBP4 LORICRIN DLST MECOM HTRA1 YIPF5 THBS1 GATC SHB KCTD20 PBK GTF2I ALG8 CXCL8 PTPRZ1 LMO3
ARL4C EIF5A LMNB1 RNF125 TREM2 ACAT2 TUBB6 PDHB GNAQ RGS10 MED6 ERLIN2 DEGS1 KCNJ15 BNC2 OXTR FOLR1 PDZD2 MCL1 CLEC11A ZMAT3 PRSS21 GPHN OGFOD1 LRRC17
PXDN EXPH5 HEATR1 AZIN1 PTK2B MAGT1 ESD CA12 HSPD1 CRABP2 CETN3 PECR MOCS2 FEZ1 SLC17A5 SPIN1 C4BPA UBXN7 LRP4 ATG3 BBOX1 SLC16A2 ZNF665 IL10RB RPP40
HACD3 LSM1 C7 NDUFA7 TSPAN3 FDX1 ZNF44 CNIH4 GYPC IPO7 CYP2A6 CDH2 RETREG1 RSL1D1 GALNT6 ADORA2B RPP14 CEMIP RMND1 MSR1 ATP6V1H RPS6KA2 ARHGDIB ITM2C JUN
SLC35A5 IMPDH2 GGH ECHDC3 CHODL KLK5 ZFHX4 SRGN ID4 BCL6 SNHG32 RPL14 ITGB2 DDR2 ENC1 CDK14 MAPK14 TCF7 TMEM50B THEMIS2 CAMK1D PJA2 BACE1 MPDZ AQP3

Decreased expression (249):
ALDH1A1, CHAC1, AGR2, AKR1B10, CXCL9, S100P, AKR1C3, DES, GNA11, CSGALNACT1, MAP7, TGM2, TFF1, NBL1, SFRP1, SRC, DUSP5, KRT19, ASNS, PLXNB2, APOD, TM4SF1, CRISPLD2, PDLIM5, ACTC1,
STK26, ACTA1, CKM, TIMM17B, IDO1, SPINT2, FBLN1, GLS, MTCL1, GPX2, TPSAB1, PRKCZ, PMP22, CST3, GCNT3, CCL19, GZMA, APOBEC3B, GRIA2, OLFM4, HEPH, COL15A1, GPX3, TSPAN8, TGFBI,
ALDH3A1, AMDHD2, ACADVL, TYMP, PSCA, CXCL11, GOLGA8A, AMIGO2, KRT7, SLC24A3, TAX1BP3, RNF6, CD40, CXCL13, LYZ, EFHD2, TBX3, REG1A, QPCT, ADAMDEC1, SKIC2, NRIP1, TNNC2, SYNM, CRISP3,
ANKRD10, PARP12, UBR4, ARGLU1, HIP1R, HSPB8, IL32, GALNT3, STXBP2, MMP7, KLHL41, GZMB, MET, MAPK6, GALC, OSR2, MYBPC1, MAP3K5, G6PD, ANXA13, PLPP2, GOLGB1, BIK, LGR5, H1-0,
TMEM158, CD8A, TM4SF20, REG3A, TTN, EEF1A2, CNN1, TSPAN13, C1S, ZMYM2, C1QA, DNAJB2, MB, NPY, RALB, SLC6A8, MYL2, CCL5, PLXND1, PLA2G2A, PDZK1IP1, KRT16, HSPA1A, GALE, CCNG2,
PDK4, MYOT, VCAM1, LUM, FAM50A, MYH2, ZNF518A, TGFB1, DMPK, COL14A1, VGLL4, ERBB2, MAP4K3, HSPG2, PERP, WDR13, KRT8, KRT18, FOSB, ARPP19, AKAP7, FUCA1, CHIC2, EPB41L3, TMPRSS11E,
GZMH, MBNL2, OFD1, KRT20, TNFRSF14, MYL1, CDC34, NPTN, PHACTR2, COL16A1, TBC1D16, GNG11, UPF3B, KANK1, PAN2, TPD52L1, SPOCK1, SLCO4A1, MARCHF8, SLC38A1, NPEPL1, PDZRN3, CYP26B1, LUC7L3, TULP4,
WDR45, PLCL2, KYNU, CXCL5, TNNC1, CCL8, SLC37A1, AKR7A2, SERPINB1, SLC7A5, CYP1B1, CTSA, ACKR1, MINK1, TNNI2, CERK, REV3L, LGALS2, LDB3, S100A10, ELAPOR1, LTBP2, ATP8A1, GZMK, THAP9-AS1,
CXCL10, CSRP3, EFNB2, KRT17, MAN2C1, MICALL2, SSX1, GCLC, HPGD, SI, RPS4Y1, MBOAT2, ITGB4, TBC1D9, INPP5A, APOBEC1, WTAP, DHRS11, PLXNC1, STAP2, P3H2, RALGDS, SFI1, PNISR, ZEB2,
TUFT1, UGDH, RABEP2, GABRP, MAP4K4, LTBR, PNKP, VLDLR, SIK1, PLEKHM2, PMEPA1, NIT1, DVL1, TNS3, BMP4, MAP3K4, ITPR3, STAG2, UPF3A, TNFAIP2, HSPB7, P2RY14, COL6A2, SMTN

Link: https://ncbi.nlm.nih.gov/gene/6335
